Organism: Homo sapiens
Source: Enrichr library LINCS L1000 Chem Pert
Set type: genes differentially expressed after treatment with a drug or compound
Resource: https://clue.io/

Up-regulated or higher (41):
- ADCK2 (aarF domain containing kinase 2)
- ATP6V0A1 (ATPase H+ transporting V0 subunit a1)
- ATP6V0E1 (ATPase H+ transporting V0 subunit e1)
- AURKA (aurora kinase A)
- BEX4 (brain expressed X-linked 4)
- BTF3P11 (basic transcription factor 3 pseudogene 11)
- CCNA2 (cyclin A2)
- CCND3 (cyclin D3)
- CLTC (clathrin heavy chain)
- COPS7B (COP9 signalosome subunit 7B)
- CXCR5 (C-X-C motif chemokine receptor 5)
- DLX5 (distal-less homeobox 5)
- DYRK2 (dual specificity tyrosine phosphorylation regulated kinase 2)
- FGA (fibrinogen alpha chain)
- FXYD7 (FXYD domain containing ion transport regulator 7)
- FZD9 (frizzled class receptor 9)
- HADHA (hydroxyacyl-CoA dehydrogenase trifunctional multienzyme complex subunit alpha)
- HMOX1 (heme oxygenase 1)
- HS6ST1 (heparan sulfate 6-O-sulfotransferase 1)
- ID4 (inhibitor of DNA binding 4)
- IGF2BP2 (insulin like growth factor 2 mRNA binding protein 2)
- IGF2R (insulin like growth factor 2 receptor)
- IL27RA (interleukin 27 receptor subunit alpha)
- ISG20L2 (interferon stimulated exonuclease gene 20 like 2)
- KCNJ16 (potassium inwardly rectifying channel subfamily J member 16)
- KCNMA1 (potassium calcium-activated channel subfamily M alpha 1)
- KCNQ2 (potassium voltage-gated channel subfamily Q member 2)
- KLK13 (kallikrein related peptidase 13)
- MAPK13 (mitogen-activated protein kinase 13)
- NPRL3 (NPR3 like, GATOR1 complex subunit)
- OGDH (oxoglutarate dehydrogenase)
- PHC1 (polyhomeotic homolog 1)
- POLR2K (RNA polymerase II, I and III subunit K)
- PPP2R5A (protein phosphatase 2 regulatory subunit B'alpha)
- RAP1GAP (RAP1 GTPase activating protein)
- SOS2 (SOS Ras/Rho guanine nucleotide exchange factor 2)
- TAX1BP1 (Tax1 binding protein 1)
- TBC1D1 (TBC1 domain family member 1)
- TBX10 (T-box transcription factor 10)
- TCF12 (transcription factor 12)
- TGFBR2 (transforming growth factor beta receptor 2)

Down-regulated or lower (26):
- CALD1 (caldesmon 1)
- CDK5 (cyclin dependent kinase 5)
- MBOAT7 (membrane bound acylglycerophosphatidylinositol O-acyltransferase MBOAT7)
- BBX (BBX high mobility group box domain containing)
- GATA3 (GATA binding protein 3)
- CALM1 (calmodulin 1)
- DLK2 (delta like non-canonical Notch ligand 2)
- ZNHIT3 (zinc finger HIT-type containing 3)
- C2orf68 (chromosome 2 open reading frame 68)
- ZNF395 (zinc finger protein 395)
- G3BP1 (G3BP stress granule assembly factor 1)
- HNRNPH2 (heterogeneous nuclear ribonucleoprotein H2)
- KANSL1L (KAT8 regulatory NSL complex subunit 1 like)
- HAT1 (histone acetyltransferase 1)
- EBLN2 (endogenous Bornavirus like nucleoprotein 2)
- ARHGAP25 (Rho GTPase activating protein 25)
- HEMK1 (HemK methyltransferase 1, mitochondrial release factors N(5)-glutamine)
- TCTA (T cell leukemia translocation altered)
- HLF (HLF transcription factor, PAR bZIP family member)
- EPHA7 (EPH receptor A7)
- CDK5R1 (cyclin dependent kinase 5 regulatory subunit 1)
- ZNF787 (zinc finger protein 787)
- DCAF8 (DDB1 and CUL4 associated factor 8)
- CD164 (CD164 molecule)
- HLTF (helicase like transcription factor)
- AOX1 (aldehyde oxidase 1)

Gene list: CPD002 MCF7 6H-tinidazole-10.0
